PSRC1
Homo sapiens, Harmonizome dataset LINCS L1000 CMAP CRISPR Knockout Consensus Signatures

proline/serine-rich coiled-coil 1. This gene encodes a proline-rich protein that is a target for regulation by the tumor suppressor protein p53. The encoded protein plays an important role in mitosis by recruiting and regulating microtubule depolymerases that destabalize microtubules. Alternatively spliced transcript variants encoding different isoforms have been described. [provided by RefSeq, Apr 2014] (NCBI Entrez Gene Database, 84722)

Link: https://ncbi.nlm.nih.gov/gene/84722
Set type: gene perturbation
Association: gene-gene associations by differential expression of gene A following perturbation of gene B
Measurement: gene expression by L1000 assay

Increased expression (249):
EIF1AY, RPS4Y1, KDM5D, ASS1, TGFB1, RRS1, CHAC1, CXCL9, COL6A2, NID1, CAV1, DHRS2, SFRP1, COL6A1, HSD11B2, TBX2, TSPAN4, ADM, MICALL1, STC1, AMOTL2, SLC38A1, SLC39A14, CD36, MXRA7,
CCL5, AIM2, ENPP2, WT1, PIK3CD, BAMBI, NETO2, CTSA, DDX3Y, AOC3, CITED2, PLVAP, ABCC1, PLXNB2, PACSIN2, NME3, CBS, MMP12, MDFIC, TNNT1, XPO7, PDZK1IP1, TUBB6, TNS3, FOSB,
TPP1, GCH1, UPP1, SLC67A1, ID1, PYCARD, MCAM, SH3TC1, SUPV3L1, MVP, LBH, KLHL9, EXT1, FXYD2, SMAD7, CHKB, VEGFA, SEZ6L2, COL5A2, SULT1C2, CDK5RAP3, ATP6V1D, PRKCA, BMP2, TYMP,
GBP2, PTGER3, BSG, MAGEA3, TGFB1I1, HSPA2, NEFM, EXOSC4, ASNS, FSCN1, METRN, SNCA, SLC6A8, ARPC1B, CHST2, PLK1, SPRED2, CARHSP1, MDK, OLFML2A, SCO2, ID3, GRB7, ROBO1, CBX7,
PIM1, COCH, WARS1, LAPTM4B, USP7, CBR4, ACO2, RAB21, CHGB, SMTN, ACTG2, TSPAN7, PAN2, GJA1, PIEZO1, MARCHF8, LTBP2, SLC39A4, TCIRG1, PAK1, PDLIM2, IER2, ZNF91, PTGER2, CD93,
ENAH, HACD2, USP9Y, FOXN3, DGAT1, SPATA20, CCN2, PPP2R5A, BACE2, JMJD6, SPARC, HDAC9, OSBPL10, HLTF, GZMB, SLC25A13, RNF187, CDC42EP3, HLA-DPA1, TRIB2, ISYNA1, CCNF, HLA-DRB1, NHERF1, COBLL1,
DZIP1, SEMA3B, MARCKS, TPM1, SMCO4, RNPS1, TBX3, SERPINI1, GPR137B, PLXND1, FOS, ELMO1, NIBAN1, CAVIN3, DUSP5, GALNT6, GZMA, SEMA3F, FLNA, GDPD5, COL9A3, GDPD3, LGALS2, GPER1, ZNF217,
SYNPO, FLT1, GPC3, SIK1, CRISPLD2, SST, CARD10, SCAND1, DACT1, HSP90B2P, APOBEC3A, HACD1, DDR2, PGAM1, PHLDA1, TRIM22, SORBS3, ST13, PSAP, RGS5, RRAS2, CDIPT, AKR1B1, TBC1D1, TUFT1,
TNFRSF21, ATP6V1H, ENPEP, FDXR, COXFA4L2, IL32, KIF2C, ITGA3, ACOX2, QPRT, OSTM1, MXI1, MICAL1, HCFC1R1, STC2, IARS2, GNG11, GPX3, PPP1R16B, TCTA, RHBDF1, CADM1, LCP1, SNAI2, FHOD3,
GSE1, PLS3, VCL, RABEP2, TUG1, THY1, SERPINE2, POGLUT2, PDPK1, LAMB1, COL4A1, GTPBP1, PHLDA2, DEFB1, SLC4A1, GATA3, TCEA1, SLC38A10, ACP5, RECK, ENTPD4, LEPROTL1, PDLIM7, ACVR1

Decreased expression (250):
MAP7, TACSTD2, HOPX, PSRC1, MT1M, FOXG1, CHI3L1, LTF, MMP7, MT3, GFAP, APOD, SLPI, TFF3, CNTN1, AGR2, SLC1A3, S100A8, CXCL8, MYBPC1, GPM6A, KRT7, SMC1A, RNASE1, VAMP8,
MLF1, GPM6B, VSIG4, AQP4, TSPAN1, DDAH1, COPS7A, KRT19, PCP4, NFATC3, BCAS1, FAM107A, S100A9, CEACAM6, PMP2, LPAR1, TPD52L1, S100P, SLC1A1, ANXA3, CDC42, KAZN, NNMT, EXPH5, SLC15A2,
PROM1, TXN, CD163, KRT5, KIF20A, MAOB, CDS1, SFN, EHF, SPA17, GALNT3, FPR1, ALOX5AP, FABP5, SCGB1A1, NMU, DCLK1, MT1F, CTNNA2, TREM2, XIC, PERP, SLC44A4, CEACAM5, GAP43,
APOC1, ENPP4, S100A2, SCNN1A, ESR1, CD58, LRP4, ATP1A2, FCGR2B, DNALI1, DDX11, RPIA, RAMP1, MREG, CYTL1, MSX1, BAALC, C1orf174, EIF5, TNFAIP6, SGCB, SPOCK1, GOLM1, LMO3, SYBU,
CPA3, TRAPPC3, DYNLT1, NAMPT, PRPF4, ACYP2, MAOA, NOTCH2NLA, RSRP1, PLEKHB1, IFT57, NRN1, CXCL14, SCGB2A1, MUC4, GPSM2, KRT10, ZNF468, HS3ST1, SHTN1, MEOX2, PTPRN2, FCGBP, ZIC1, GNAS,
ZNF415, SFTPB, KCND3, PCSK1, EFHC2, AUTS2, PLA2G5, SCGB1D2, FABP7, PSD3, ATP5IF1, ANXA10, S100A14, ASCL1, SCD5, LAPTM5, AQP9, CXADR, EPCAM, NME5, MSMB, NBPF10, UAP1, LINC00623, LRIG1,
FCER1A, PTPRZ1, RAD51AP1, ABCD3, PWP1, RGS1, TPPP3, ACYP1, IFI44L, IRS2, ALDH3A2, UBE3C, ZNF432, ELAPOR1, STEAP1, FOXC1, PAK1IP1, MELK, CP, SFTPA2, RPL35, CKS2, MT1E, DNM3, LEF1,
NINJ2, CMPK1, HEBP2, PTP4A2, HPGD, ECI2, CIT, SERPINA3, TIMM9, ATP1B2, EMP1, EGFL6, AHI1, ANKRD10, DPYSL3, MYL1, TIPIN, MSR1, PSMB7, GRIA2, CST6, DOK5, PCDH9, CCND2, SSBP2,
EMX2, BRINP2, ATF5, EEF1E1, DMBT1, NPAS3, YTHDF2, CITED1, YEATS4, ADORA3, COMMD8, NCAN, PBX1, NFIB, POLE3, PTPRE, SORL1, AREG, SLN, DRC9, NRIP1, BPIFA1, TIMM8B, CD9, GABRP,
ADAM28, UNC13B, AMACR, MSLN, CHI3L2, IL17RB, LCN2, SOX9, AKAP7, TTC39A, SPON1, YBX3, PTN, GUSBP3, AK4, SIKE1, RAD23B, FOXJ1, CSPG5, NR2E1, ESRP1, H2BC5, TMPRSS4, ABHD2, ARHGDIB
